Organism: Homo sapiens
Source: CM4AI KOLF21J CRISPRi Gene Perturbation Atlas, Harmonizome

Up-regulated genes (264):
AASS ABHD2 ACKR2 ADCK2 ADGRE3 ADTRP AKR7A3 ALPG AMH ANKRD44 ARG1 ARHGAP40 ARL4C ART4 ASIC4 ATG4B B3GNT8 BARX2 BCAS1 BPIFC C11orf87 C19orf67 C20orf144 C2orf68 C6
CA5A CACNG2 CAPN11 CARD6 CCDC107 CCDC78 CD164L2 CD209 CD34 CD5L CDK13 CFAP251 CFAP299 CFAP47 CFAP53 CFAP61 CHRD CHST11 CIB3 CLEC4G COL19A1 COL20A1 COMMD4 CORO6 CPZ
CST9L CTAGE4 CXorf58 CYB561D1 CYP3A43 DBH DCAF4L1 DCDC2B DCST2 DGKA DHRSX DNAJC22 DPEP2 DRP2 DTWD1 ECEL1 ELL2 ENPP2 ENTHD1 ENTREP2 EOMES ERFE ERVV-2 ETV2 ETV5
FAM228A FGF23 FOXD1 FPR1 FRMD8 FXYD2 FXYD3 GATA4 GDA GFOD2 GJC1 GNGT2 GNLY GOLGA6L10 GP2 GPR21 GPR26 GRAPL GSDMA GTF2A1L GUCY2F H1-10 H2BC3 HDAC2 HHLA2
HNF1B HSPB6 IFT38 IKZF3 IL6 INAFM2 INSRR IRX1 ITGA10 JAML KAZALD1 KCNJ10 KCNN4 KCNS1 KIF18B KLK7 KMO LCP2 LDHC LHX5 LMX1A LOC107986837 LOC112694756 LRRC61 LSM10
LSM2 LTN1 MAS1 MCHR1 MDGA1 MMEL1 MRAP MRLN MRNIP MRPL15 MRPL27 MS4A10 MS4A4A MYADML2 MYEOV MYH15 MYO9B MZB1 NKPD1 NLRP14 NLRP5 NLRP7 NOL4 NPFF NR2E1
NUP42 NUPR1 ODAPH OPN5 OR2AT4 OR56A4 OR6J1 ORM2 OSBPL7 PANK1 PAPOLG PAX2 PCDH15 PCDHB8 PCDHGA7 PCDHGA9 PDF PF4V1 PLEKHS1 POTEF POTEJ PPP3CB PPP4R1 PRDM7 PROP1
PRPF19 PRRX2 PSD4 PTPN20 PTPRH PTPRM QSOX2 RABL2B RASL10A RBMS2 REPS1 RGPD4 ROPN1 RP1L1 RPL23 RPS27L RRH RSPH10B RSPRY1 RUFY4 RUMY1 RUNX3 S100G SCN2B SEH1L
SFTPD SH3TC1 SHBG SIAH3 SLC12A3 SLC17A7 SLC19A2 SLC24A5 SLC33A1 SLC6A1 SMCO4 SNAPC3 SPDL1 SPDYE12 SPINK4 SPMIP2 SPMIP3 SPTLC3 SRGN SSTR1 SVOP SYCE3 TBCE TCF4 TCP11L2
TEAD3 TEX12 TEX13C TEX19 TGM4 TICAM1 TLR8 TLX2 TMEM89 TMIGD3 TMOD4 TMPPE TNFAIP3 TNFSF15 TRPM5 TRPM7 TRPM8 TSHR TSPAN18 TTLL5 UBE2U UFSP1 UPB1 VAMP3 VIT
VMO1 VN1R1 WDR64 WDR87 WSCD2 WWP2 XCL1 XKRX ZMYM6 ZNF177 ZNF441 ZNF593OS ZNF816 ZNF837

Silenced gene: CENPQ
